Organism: Mus musculus
Source: Enrichr library RNAseq Automatic GEO Signatures Mouse
Set type: genes differentially expressed between conditions of a GEO RNA-seq study

Up-regulated or higher (250):
Aagab Acp5 Acy3 Adamts5 Adamtsl1 Adamtsl3 AI413582 Akr1b10 Anks1b Anln Ano1 Apcdd1 As3mt Ascc1 Asf1b Asphd2 Aspm Atoh8 Atp6v1b1 Aurkb Barx2 Birc5 Bub1b C1d Ca12
Ca13 Capza1-ps1 Casq2 Ccna2 Ccnb1 Ccnb2 Cdc20 Cdc25c Cdca3 Cdca5 Cdca7l Cdca8 Cdhr1 Cdk1 Cdkn2c Cdkn3 Cenpa Cenpf Cenpk Cenpn Cep55 Ces2g Ch25h Chst2 Ckap2
Ckap2l Clspn Cntfr Col2a1 Col4a3 Col4a4 Ctnnd2 Ctsh Cyp17a1 Cyp2g1 Depdc1a Dglucy Dhrs4 Dpysl3 Dynlt1a Dynlt1f Ect2 Edn3 Efemp1 Eif5al3-ps Esco2 Esr1 Fam171a2 Fhod3 Fzd1
Gatm Glrb Gm10036 Gm10157 Gm10182 Gm11353 Gm12669 Gm12901 Gm13328 Gm13461 Gm14681 Gm15195 Gm3055 Gm4217 Gm6594 Gm6685 Gm7125 Gm7299 Gm8022 Gm8116 Gm826 Gm9493 Gm9522 Gm9892 Gmnn
Gstm6 Gstm7 Gtse1 H2bc4 H2bc6 H3c15 Hdac1-ps Hmmr Hs3st6 Hsd17b13 Hspa4l Htra1 Ifit2 Il1rn Inka2 Itga8 Kank4 Kansl2-ps Kcnmb4 Kcnn3 Kif11 Kif20a Kif23 Kif2c Kif4
Knl1 Kntc1 Kpna2 Krt17 Lgals9 Lmcd1 Mad2l1 Manba Mastl Mcam Mcm5 Megf6 Melk Mest Misp3 Mki67 Mocs1 Mpc1-ps Mtss1 Mxd3 Naaa Ncaph Nek2 Ngf Ninj1
Npffr2 Cnp Npr3 Nrg1 Nsg1 Nuf2 Nusap1 Nxpe2 Ogdhl Pbk Pcdh9 Pclaf Pdgfc Pfkl Pi15 Piezo2 Pak1 Pkp1 Plau Plk1 Ppil1 Prc1 Pros1 Psat1 Ptgfr
Ptprn2 Ptpro Ptprz1 Pts Racgap1 Ramp3 Rangap1 Reep1 Rell1 Rhoc Rnaset2b Rpl31-ps9 Rprm Rps26-ps1 Rtl3 Sbk1 Scrg1 Tdh Sec14l2 Selenop Sema3d Serpina3c Serpina3d-ps Serpina3g Serpina3h
Serpina3i Serpinb11 Serpinb6b Sgo1 Shisa7 Slc14a1 Slc1a4 Slc9a2 Slit1 Smc2 Smpdl3a Sncg Sostdc1 Spc25 Sphkap Stmn1 Stom Stxbp6 Sulf2 Sult1a1 Sync Synpo2 Tacc3 Taf9 Tafa4
Tagap1 Tcn2 Tgfb3 Them5 Tk1 Tmem176a Tmem176b Tmem178b TMEM28 Tnfrsf11b Top2a Tpx2 Trbc2 Ttk Ttc39c Tubb2b Uhrf1 Vwa1 Wls Wnt3a Wsb2-ps Xkr5 Ywhaq-ps1 Zfp444 Zfp52

Down-regulated or lower (250):
Col8a2, Angptl2, Rtn2, Ackr1, Ngef, Slc43a1, Csf1, Prss41, Slc22a22, Cpeb1, Colq, Alms1-ps1, Chd9, Csnk1g1, Mgll, Itga5, Scn5a, Crabp1, Hbb-bt, Gbp7, Rarres1, Gng3, Ccl27b, Atp6v0c-ps2, Prlr,
Sh3pxd2b, Phykpl, Epas1, Tdrkh, Tns1, Rnps1-ps, Cep85l, Myoc, Ark2c, Nkd1, Gm42878, Syk, Tlr3, Masp2, Arid3b, Lmo7, Srcap, Gm6345, Gstt2, Akr1c18, Gm16487, Adam1a, Igfbp6, Adamtsl2, Psd,
Avpr1a, Gm10382, Dlk1, Alpl, Epb42, Sv2a, Mn1, Enc1, Nhs, Lgr5, Tacr1, Myh14, Glo1-ps, Vsig8, Tmem181b-ps, Rnf39, Atp4a, Cirbp, Dennd4a, Zfyve26, Sgms2, Fcgbp, C1qtnf3, Clec3b, Scarf2,
Pla2g4b, Jund, Tcf4, Tlcd3b, Sdk2, Gm14292, Hivep2, Tlr5, Krt24, Dpy19l1, Ier5l, Lgals12, Hic2, Dynlt2a2, Crebbp, Cep85, Spns3, Cyb5r2, Lrp8, Ppargc1a, Gm8226, Nup210, Ermard, Id2, Fzd4,
Bahcc1, Trrap, Aff3, Adra2c, Acoxl, Glipr1, S100a4, Foxc1, Syne3, Fam13c, Cbr1b, Tmem170b, Muc3a, Sardh, Grp, Snorc, Ebf1, Nat8f3, Steap3, Arhgap26, Lmtk2, Stag3, Slc39a4, Tgfbr3, Rnf227,
Gxylt1, Arvcf, Zmiz1, Map3k1, Clmn, Paqr7, Ppp4r1l-ps, Gm17971, Hmga1b, Elovl5, Gm43103, Spen, Tagap, Npdc1, Cdkn2aip, Kcnk2, Cdc42ep3, Plekha7, Polg2, Hspa1b, Cck, Nqo1, Fzd9, Srrm4, P2ry1,
Mme, B4galnt3, Olfml3, Rest, Pknox2, Irs2, Ltbp2, Adora2a, Sned1, Clec11a, Sez6l, Entpd2, Niban1, Eln, Spred3, Gm8355, Smtn, Sack1d, Fndc3a, Rps2-ps10, Fkbp10, Ccl27a, Cgnl1, Igfn1, Gm5739,
Hbb-bs, Bid, Maf, Slc19a2, Phyhipl, H2-T5, Dhcr24, Ephx2, Gm5979, Ptprm, Unc13b, Hivep3, Acot1, Gm6750, Szt2, Odc1, 1700086D15Rik, Pde9a, Dbi, Gfra2, Tmem229a, Acacb, Srgap3, Zfp980, Prnd,
Tsc1, Zc3h6, Plxna2, Gdf10, Adam1b, Sctr, Mamstr, Chchd10, Gm10420, H2-T7, Ccdc88c, Etnk1, Pla2r1, Bcl9l, Fbln2, Shank1, Gm8862, Zfhx2, Col6a3, Rxfp1, Glp1r, Aloxe3, Myom3, Atp8a1, Gm5819,
C1s2, D030025P21Rik, Kcnh1, AAdacl4fm3, Wdfy4, Nat8f7, Cacna2d2, Insig1, Acss2, Il11ra3, Ces1d, Nacc2, Hsd17b7, Ccl27al, Nr1d1, Btg2, Cadm3, Pakap, Adnp, Dmpk, Morc2a, Sparc, Lemd1, Tnrc18, Ror1

Set: Nfi Govern Guard Irreversible GSE135142 2
Study: GSE135142
